Organism: Homo sapiens
Source: Harmonizome dataset Tahoe Therapeutics Tahoe 100M Perturbation Atlas
Set type: drug perturbation
Association: gene-drug perturbation associations by differential expression of gene following drug perturbation
Measurement: gene expression by RNA-seq

Increased expression (100):
- LOC112694756 (uncharaterized LOC112694756)
- H1-0 (H1.0 linker histone)
- MYH9 (myosin heavy chain 9)
- PLEC (plectin)
- RPL4 (ribosomal protein L4)
- RPL3 (ribosomal protein L3)
- SPAG9 (sperm associated antigen 9)
- EEF2 (eukaryotic translation elongation factor 2)
- HOOK2 (hook microtubule tethering protein 2)
- SRRM2 (serine/arginine repetitive matrix 2)
- BRD2 (bromodomain containing 2)
- P4HB (prolyl 4-hydroxylase subunit beta)
- PPP1R15A (protein phosphatase 1 regulatory subunit 15A)
- RNF24 (ring finger protein 24)
- CASC3 (CASC3 exon junction complex subunit)
- RNMT (RNA guanine-7 methyltransferase)
- ARL8B (ARF like GTPase 8B)
- UBA2 (ubiquitin like modifier activating enzyme 2)
- ANO6 (anoctamin 6)
- ARIH1 (ariadne RBR E3 ubiquitin protein ligase 1)
- NR4A1 (nuclear receptor subfamily 4 group A member 1)
- UVRAG (UV radiation resistance associated)
- ITPR3 (inositol 1,4,5-trisphosphate receptor type 3)
- TPD52 (tumor protein D52)
- LAMB3 (laminin subunit beta 3)
- RAB21 (RAB21, member RAS oncogene family)
- SEC61G (SEC61 translocon subunit gamma)
- ABTB2 (ankyrin repeat and BTB domain containing 2)
- YEATS2 (YEATS domain containing 2)
- BAZ2A (bromodomain adjacent to zinc finger domain 2A)
- PER1 (period circadian regulator 1)
- FOXO3 (forkhead box O3)
- HSPA8 (heat shock protein family A (Hsp70) member 8)
- ANKRD37 (ankyrin repeat domain 37)
- HDLBP (high density lipoprotein binding protein)
- RAB6A (RAB6A, member RAS oncogene family)
- CNOT1 (CCR4-NOT transcription complex subunit 1)
- JPT2 (Jupiter microtubule associated homolog 2)
- HYOU1 (hypoxia up-regulated 1)
- CLK3 (CDC like kinase 3)
- ZBTB10 (zinc finger and BTB domain containing 10)
- STK40 (serine/threonine kinase 40)
- NR1D1 (nuclear receptor subfamily 1 group D member 1)
- SF3A1 (splicing factor 3a subunit 1)
- DHFR (dihydrofolate reductase)
- MANBA (mannosidase beta)
- ACVR1 (activin A receptor type 1)
- FGD6 (FYVE, RhoGEF and PH domain containing 6)
- TTC3 (tetratricopeptide repeat domain 3)
- SART3 (spliceosome associated factor 3, U4/U6 recycling protein)
- PPARD (peroxisome proliferator activated receptor delta)
- UBXN7 (UBX domain protein 7)
- CES1 (carboxylesterase 1)
- LARP1B (La ribonucleoprotein 1B)
- GON4L (gon-4 like)
- CHD3 (chromodomain helicase DNA binding protein 3)
- GNPDA1 (glucosamine-6-phosphate deaminase 1)
- HNRNPA1 (heterogeneous nuclear ribonucleoprotein A1)
- MYL6 (myosin light chain 6)
- PLXNB2 (plexin B2)
- VWDE (von Willebrand factor D and EGF domains)
- RACGAP1 (Rac GTPase activating protein 1)
- KDM5C (lysine demethylase 5C)
- BCAP31 (B cell receptor associated protein 31)
- KDM3A (lysine demethylase 3A)
- IRF6 (interferon regulatory factor 6)
- CNNM4 (cyclin and CBS domain divalent metal cation transport mediator 4)
- EIF4H (eukaryotic translation initiation factor 4H)
- WDR45B (WD repeat domain 45B)
- HDAC3 (histone deacetylase 3)
- LRIG2 (leucine rich repeats and immunoglobulin like domains 2)
- PGK1 (phosphoglycerate kinase 1)
- KIF1A (kinesin family member 1A)
- CLDN12 (claudin 12)
- NFKB2 (nuclear factor kappa B subunit 2)
- LIF (LIF interleukin 6 family cytokine)
- HERC3 (HECT and RLD domain containing E3 ubiquitin protein ligase 3)
- HBS1L (HBS1 like translational GTPase)
- ZSWIM4 (zinc finger SWIM-type containing 4)
- PTTG1IP (PTTG1 interacting protein)
- FHIP1A (FHF complex subunit HOOK interacting protein 1A)
- CNOT12 (CCR4-NOT transcription complex subunit 12)
- USP36 (ubiquitin specific peptidase 36)
- CRKL (CRK like proto-oncogene, adaptor protein)
- ATF3 (activating transcription factor 3)
- ITGA5 (integrin subunit alpha 5)
- DDIT4 (DNA damage inducible transcript 4)
- HDGF (heparin binding growth factor)
- ZNF598 (zinc finger protein 598, E3 ubiquitin ligase)
- YY1AP1 (YY1 associated protein 1)
- ATP2B4 (ATPase plasma membrane Ca2+ transporting 4)
- CLIP2 (CAP-Gly domain containing linker protein 2)
- ELMO2 (engulfment and cell motility 2)
- PCNT (pericentrin)
- CFAP96 (cilia and flagella associated protein 96)
- DSCAM (DS cell adhesion molecule)
- ELOVL7 (ELOVL fatty acid elongase 7)
- ZFYVE26 (zinc finger FYVE-type containing 26)
- CDKN2A (cyclin dependent kinase inhibitor 2A)
- SETD3 (SET domain containing 3, actin N3(tau)-histidine methyltransferase)

Decreased expression (100):
EGFR, GAPDH, ERO1A, TXNRD1, THSD4, NDRG1, ASPH, PHLDA1, CYP24A1, GPRC5A, MT2A, FNDC3B, PABPC1, CAV1, PITPNC1, ANKRD12, STAT1, STC1, CAPZA2, PDE4D, EFNA5, CDCP1, HSP90AA1, TES, PTPRM,
LDHA, GCLC, TPT1, SLTM, HSP90B1, MCL1, LANCL2, S100A10, RPS6, EIF2AK2, CCNL1, MCTP1, BIRC6, CXCL8, PDIA3, YWHAZ, RNF213, CPE, CEACAM6, SHANK2, TRIP12, SUMF1, ACTG1, LRP1B, TBC1D22A,
RAD51B, RICTOR, IMMP2L, MYOF, ACSL3, SMAD3, LRBA, ARHGAP32, ZBTB20, ANXA2, UBE2D3, GBE1, FTL, SLC7A11, BLZF1, KCNMA1, ZMYND8, RPS25, USP34, RTN4, VCL, PTGS2, RAB1A, SOD2, RPS3,
SCEL, RPS24, ATP1B1, SLC38A1, PTK2, RABGEF1, CALM1, AGAP1, ANKRD11, B2M, ENSA, ADAR, RPLP0, EGR1, IER3, ACBD3, RPL35A, OSMR, PPP6R3, TM9SF3, NAMPT, CCNI, MAP3K20, DLG1, ZNF292

Gene list: Vortioxetine_NCI-H1573
Vortioxetine perturbation in NCI-H1573 cell line (Tahoe Therapeutics)
